Organism: Homo sapiens
Source: Harmonizome dataset CM4AI KOLF21J CRISPRi Gene Perturbation Atlas
Set type: gene perturbation
Association: gene-gene perturbation associations by differential expression of gene A following perturbation of gene B
Measurement: gene expression by RNA-seq

Increased expression (201):
MORC1 NTN5 SCNN1B PDE1B TGM7 LTF TPSD1 TEKT5 TMEM45B TMEM236 PROB1 CROCC2 ZNF365 SLFN12L PHOSPHO1 DKK2 HCRTR1 SLC25A31 HES2 H1-8 CFI PFN4 AKR7A3 B3GNT8 H1-6
SLC25A41 ZBTB42 PDYN ABCA6 CD163 BOLA2 LOC105378220 RXFP2 MS4A4A CHRNG PAX2 TUBB8 ADH1A SPINK14 B3GNT6 LCN12 OR1L6 KLLN USP50 BSX AIPL1 TRIM74 CHRNB3 ADAD2 TRIM42
FABP5 HBZ APLN MYBPHL HECA RPN1 MIOX WNT16 TSPAN8 GATA2 OR7D2 CLEC6A GPR83 OR1C1 KRT86 PRRT1B ERFE SPATA46 HTD2 GBP6 MRFAP1L2 MYH7 MGAM C7 SH3TC2
HHEX OR9H1 RAET1E TSSK4 ZNF582 SLC6A18 CD274 CD5 ACTL8 KLHL33 SLC45A2 TLR8 PTP4A1 CATSPERD CATSPER3 ERVFRD-1 NXPE1 PTPRH SMIM32 LRCOL1 CALHM1 CALHM3 PTGIR CXCR2 HHATL
EFCAB9 LCT SOWAHA KRTAP5-10 LRRC43 FNDC9 PCDHGB5 GP1BB BLID DES CAMK2B BAHCC1 WNT7B PRR23A OR52N2 GOLGA8N FKBP1C EFCAB12 TMPPE PLCD4 PGR PRSS33 VAV1 HLA-DQA1 C20orf144
FBXO47 KLK12 KLK11 RGCC CYP26B1 TCF21 AGR2 ACSM5 PSORS1C1 ZC3H11B ASCL5 MT1M RTN4RL1 LPL GPR179 GCSAML TGM5 BIN2 NELL1 PRG2 HTR4 SOST ALOX5AP CTAG2 OR5A1
C5AR2 NUTM2A ANXA2R OR2AG1 RDH16 TSSK1B FXYD2 NUDCD1 FRMD3 KLF7 CAPG GTSF1 POLDIP3 CCBE1 NECTIN2 RIMKLA LYAR CCNY MTARC1 IMPA2 ZNF48 EXTL1 ISCA1 HNRNPF EEF1G
NSRP1 TMEM87A EIF2B3 RNF139 PPARGC1B SIDT1 PSMG1 EEF2KMT DLG1 COA7 LAYN PNCK RIC3 ACAP3 TMED9 TUT7 LRFN4 REPS2 XKR7 PTPRU PSMA6 HCFC1 EXOSC6 DHX57 PGLS
MAPRE2

Decreased expression (93):
- BTBD18 (BTB domain containing 18)
- SV2B (synaptic vesicle glycoprotein 2B)
- ALOX12B (arachidonate 12-lipoxygenase, 12R type)
- RCSD1 (RCSD domain containing 1)
- SLC60A1 (solute carrier family 60 member 1)
- NIPSNAP3B (nipsnap homolog 3B)
- MUC6 (mucin 6, oligomeric mucus/gel-forming (gene/pseudogene))
- YLPM1 (YLP motif containing 1)
- CEP295NL (CEP295 N-terminal like)
- AKT1S1 (AKT1 substrate 1)
- CA7 (carbonic anhydrase 7)
- DPPA3 (developmental pluripotency associated 3)
- COL15A1 (collagen type XV alpha 1 chain)
- MISP (mitotic spindle positioning)
- MPL (MPL proto-oncogene, thrombopoietin receptor)
- ATP1A4 (ATPase Na+/K+ transporting subunit alpha 4)
- MAP3K7CL (MAP3K7 C-terminal like)
- SDHAF2 (succinate dehydrogenase complex assembly factor 2)
- RLBP1 (retinaldehyde binding protein 1)
- CIMAP1D (CIMAP1 family member D)
- CCDC194 (coiled-coil domain containing 194)
- H3C4 (H3 clustered histone 4)
- PNLIPRP2 (pancreatic lipase related protein 2 (gene/pseudogene))
- SIM1 (SIM bHLH transcription factor 1)
- LEF1 (lymphoid enhancer binding factor 1)
- ARID4B (AT-rich interaction domain 4B)
- HAPLN2 (hyaluronan and proteoglycan link protein 2)
- CKM (creatine kinase, M-type)
- CLIP4 (CAP-Gly domain containing linker protein family member 4)
- CLIP1 (CAP-Gly domain containing linker protein 1)
- CACNA1G (calcium voltage-gated channel subunit alpha1 G)
- CFAP144 (cilia and flagella associated protein 144)
- NR4A3 (nuclear receptor subfamily 4 group A member 3)
- ACSM1 (acyl-CoA synthetase medium chain family member 1)
- PCDHGB7 (protocadherin gamma subfamily B, 7)
- CD52 (CD52 molecule)
- GAS2L3 (growth arrest specific 2 like 3)
- LRRC32 (leucine rich repeat containing 32)
- CPZ (carboxypeptidase Z)
- C11orf96 (chromosome 11 open reading frame 96)
- FAIM2 (Fas apoptotic inhibitory molecule 2)
- FZD9 (frizzled class receptor 9)
- GAGE10 (G antigen 10)
- TPH1 (tryptophan hydroxylase 1)
- LRRC26 (leucine rich repeat containing 26)
- FCER1G (Fc epsilon receptor Ig)
- EIF3CL (eukaryotic translation initiation factor 3 subunit C like)
- ADRA2B (adrenoceptor alpha 2B)
- DYNLT5 (dynein light chain Tctex-type family member 5)
- DDX47 (DEAD-box helicase 47)
- ZCCHC2 (zinc finger CCHC-type containing 2)
- CA3 (carbonic anhydrase 3)
- PRKCG (protein kinase C gamma)
- CATSPERG (catsper channel auxiliary subunit gamma)
- PLK3 (polo like kinase 3)
- SPATA6L (spermatogenesis associated 6 like)
- AKAP11 (A-kinase anchoring protein 11)
- POM121L2 (POM121 transmembrane nucleoporin like 2)
- SRL (sarcalumenin)
- GALNT12 (polypeptide N-acetylgalactosaminyltransferase 12)
- ITIH5 (inter-alpha-trypsin inhibitor heavy chain 5)
- LARS2 (leucyl-tRNA synthetase 2, mitochondrial)
- CDK7 (cyclin dependent kinase 7)
- ACSL6 (acyl-CoA synthetase long chain family member 6)
- NRG2 (neuregulin 2)
- FSD2 (fibronectin type III and SPRY domain containing 2)
- SAXO5 (stabilizer of axonemal microtubules 5)
- KCND1 (potassium voltage-gated channel subfamily D member 1)
- RPS21 (ribosomal protein S21)
- MT2A (metallothionein 2A)
- PAMR1 (peptidase domain containing associated with muscle regeneration 1)
- SFRP5 (secreted frizzled related protein 5)
- ULK3 (unc-51 like kinase 3)
- H2BC10 (H2B clustered histone 10)
- AMZ2 (archaelysin family metallopeptidase 2)
- ZNF460 (zinc finger protein 460)
- GOLGA3 (golgin A3)
- CAMKV (CaM kinase like vesicle associated)
- FOSL1 (FOS like 1, AP-1 transcription factor subunit)
- TMEM42 (transmembrane protein 42)
- PSMD10 (proteasome 26S subunit, non-ATPase 10)
- MYBL1 (MYB proto-oncogene like 1)
- MAPK4 (mitogen-activated protein kinase 4)
- TBCB (tubulin folding cofactor B)
- VCP (valosin containing protein)
- RLIG1 (RNA 5'-phosphate and 3'-OH ligase 1)
- UNC79 (unc-79 subunit of NALCN channel complex)
- ZNF814 (zinc finger protein 814)
- GLIPR1L1 (GLIPR1 like 1)
- FBP1 (fructose-bisphosphatase 1)
- ADAM33 (ADAM metallopeptidase domain 33)
- RASL11A (RAS like family 11 member A)
- NPTX1 (neuronal pentraxin 1)

Set: KDM4A
lysine (K)-specific demethylase 4A. This gene is a member of the Jumonji domain 2 (JMJD2) family and encodes a protein containing a JmjN domain, a JmjC domain, a JD2H domain, two TUDOR domains, and two PHD-type zinc fingers. This nuclear protein functions as a trimethylation-specific demethylase, converting specific trimethylated histone residues to the dimethylated form, and as a transcriptional repressor. [provided by RefSeq, Apr 2009] (NCBI Entrez Gene Database, 9682)
